# Chlorambucil-4.5 mg/kg in Corn Oil-Rat-Bone marrow-5d

Organism: Rattus norvegicus
Source: Enrichr library DrugMatrix
Set type: genes differentially expressed in rat or human cells and tissues after a compound
Resource: https://ntp.niehs.nih.gov/drugmatrix/

Up-regulated or higher (306):
Bola3, Alad, Rhoc, Fcna, Ubl4a, Rpl10a, Tpt1, Cavin3, Kti12, Ppm1f, Trak2, Mbd3, Abtb2, Cenpt, Alox15, Bsg, LOC100912041, Atp5po, Gpha2, H2az2, Inhbe, Gpx3, Cyp2c22, LOC120102456, Chst10,
Popdc2, Khk, Tk1, Foxa3, Tmem158, Rpl12, Tfdp1, Dusp2, Hemgn, Mag, Ca3, Sdf2l1, Tln2, Psmd4, Fabp4, Capn15, Hrk, RGD1563521, Creg1, Ucp2, Grn, Nedd4, Ddx1, Lyz2, Sert1,
Emb, Polr2c, Copb2, Ndufb8, Emc6, Gsta2, Ptgds, Abcb10, Atosb, Tnfsf12, Hal, Hspa5, Usp2, Hipk1, Scn4a, Cish, Nrbp1, Fermt3, Eef1e1, Stmp1, Abhd8, Mov10, Slc7a7, Otud3, Tubb5,
Ccna2, Vipr1, Jkamp, Ypel3, Dhrs1, Tubb4b, Gatad2b, Aldh1a2, Neu2, Hmga2, Zranb3, Tpsb2, Ubqln4, Rpp30, Adra1b, Deaf1, Pnp, Hmox1, Ywhag, Isca1, Pkd2, Dapk1, Tacr1, C1qb, Padi3,
Hnrnpf, Ran, Smad5, Sparc, Slc25a21, Mgat1, Pom121, Ptprn2, Pcmtd2, Eef1g, Tuba1b, Rnf10, Mrps5, Rgr, Rbm3, Shmt2, Nup153, Phospho1, Lamp1, Pcsk7, Pcna, Cxcl12, Btg2, Cyp1a1, Brd2,
Nptxr, Lage3, Prph, Cdkn3, Map2k5, Hspa8, Prpsap2, Cyp1b1, Cdc25b, Rps20, S100b, Tfrc, Ifrd2, Serpini2, Fam89b, Vps51, Acyp1, Gclm, Exoc3l4, Dynll1, Med25, Bnip3l, Cdr2, Slc4a1, Bcas2,
Vcam1, Ppp1r9b, Arhgap8, Bach1, Btf3, Prdx4, Psmd3, Slc6a18, Tmem176a, Kcna2, Dctpp1, Gstt3, Stx1b, Spon2, Dnase1l3, Pabir1, Smco4, Arf5, Ghdc, Dazap1, Lgals3bp, Serpina3n, Katnbl1, Hrg, Dohh,
Alas2, Cndp1, Fam111a, Ccr5, RGD1561181, Cpeb4, Vamp2, C1qc, Il2rb, Pip5k1c, Iqgap3, Med1, Apeh, Churc1, Thpol1, Fech, Adam10, Asic3, Gadd45a, Pecr, Rrp7a, Cma1, Farsb, Polr2i, Banf1,
Alpk3, Ybx3, Apobec1, Mkrn1, Acp5, Gda, Bpgm, Rpl39, Selenbp1, Ubqln1, Rmnd5a, Nlgn2, Setd1a, Rai14, Ibsp, Bsdc1, Cox7b, Atp1b3, Tbca, C1qa, Adra1d, Srd5a3, Slc6a8, Ptpa, Manf,
Sdhb, Srm, Cxhxorf38, Dpf1, Asns, Efnb3, Muc17, Tmem41a, Septin5, Id3, Sars1, Urah, Srrm2, Npy, Larp1, Prdx2, Exosc2, Ybx1, Spry1, Fgl2, Ddx27, Mdc1, Orm1, ARD1, Psmb7,
Slpi, Prelid1, Lrba, Baat, Mmp2, Slc14a1, Akap4, Or7a38e, Echdc2, Selenop, Bag6, Smox, S100a9, Slc48a1, Isca2, Gypc, Faap24, Atp1a3, Pip4k2a, Cyb5a, Papss1, Serpina3m, Adora3, Slc7a12, Rpl29,
Inpp5f, Clybl, Clic2, Ca2, Capn9, Cd320, Ptpn7, Nxt1, Tnf, Prf1, Gss, Snx3, Taldo1, Pfkl, Klhl42, Pld2, Glod5, Rps5, Gldc, Dek, Mgat3, Pklr, Adora1, Kmt2b, Rapsn,
Ampd2, Amfr, Mpp1, Mpst, Ccng1, Hmbs

Down-regulated or lower (294):
Top1, Fancd2, Cnot9, Glcci1, Wdr1, Gpsm3, Plac8, Wbp2, Lyl1, Jak3, Cd2bp2, Diaph1, Use1, Ptpn18, Lcn2, Calm2, Strip1, Lsm5, Hmgn1, Sptlc1, Zfand6, Stmn1, Emc10, Npm1, Rack1,
Dnpep, Fcnb, Rps6, Arhgef18, Wipf1, Srgn, Asb6, Kmt5c, Rps19, H2ax, Cnot10, Rere, Pts, Cdkn2c, Polr2g, Rab24, Ddx54, Kel, Auh, Xpo1, Dync1i2, Ankrd10, Il2rg, Lig4, Smap2,
Cic, Gstp1, Txn1, Txnip, Gbe1, Zup1, Prmt2ip, Sub1, Lypla2, Slc30a9, Mrpl28, Fbxo7, Gmfg, Stat2, Ubl3, Hnrnpm, Pacc1, Rnpep, Sptbn1, Tcp1, Cbfb, Tagln2, Tmcc2, Incenp, Lig1,
Mknk1, Yju2b, Adgre5, Pum2, LOC366772, Pcbp1, Clp1, Syvn1, Urod, Rbm8a, Rpl23, Ptpn6, Ankrd13c, Mtarc2, Anxa1, Trappc13, Gle1, HIAT1, Vsir, Cd53, Hmgb2, Hnrnpk, Commd8, Stt3b, Pgam1,
Akap17a, Pik3cd, Nfe2, Ostf1, Racgap1, Prps1, Uhrf2, Vps72, Ptp4a3, Rpl10, Cdv3l1, Prg2, Rbm39, Ceacam1, Rfc3, Uba2, Vdac3, Mier1, Igfbp5, Atg12, Nudt16l1, Rbis, Rps17, Atp6ap2, Grk2,
St3gal6, Cr1l, Cd74, Rab11a, Macroh2a1, Atp5mc3, Luc7l2, Cnppd1, Cdip1, Cox5a, Fth1, Ube2b, Tyrobp, Casp2, Rbbp7, Arl5c, Stradb, H1f0, Zfp868, Ncoa1, Mif, Son, Fundc1, Rps10, Nup210,
Phb2, Sec23b, Tardbp, Msl1, Cxxc5, Bst1, Serf2, Myh9, Spop, Sirt7, Fbxw5, Arap1, Dstn, Clns1a, Hbs1l, Acsl4, Ywhah, Cdk1, LOC685548, Fam120a, B3GNT1, Rbm10, Abtb1, Lmo4, Serbp1,
Klc1, Dennd4b, Hip1r, Cdc50a, Ldhal1, Dnmt1, Sdcbp, Sf3b2, Prr13, Spcs3, Cops4, Ldha, Sh3bgrl3, Fcmr, Ccl6, Mfn2, Arhgdib, Gripap1, Tmem50a, Rps15, Atp6v1a, Actl6a, Fmnl3, Tmem256, Snrpel1,
Cdk11bl1, Tmem131l, Septin1, Cfl1, Rmi1, Clk4, Usp33, Tln1, Fbxo11, Unc93b1, Mpnd, Fnbp4, Phf2, Tomm22, Cnp, Pum3, Arhgef3, Hopx, Fbxo9, Jchain, Tbce, Xpo7, Tes, Dnajc9, Ap2m1,
Pkib, Lsm14a, Smarcc1, Ndel1, Ifngr1, Ndufa5, Itpa, Msl2, Dhx38, Osbpl9, C1qbp, Mrfap1, Syk, Anp32e, Cert1, Rpl6, Usp3, Ip6k1, Hp, Rps3a, Rps11, Tollip, Rpia, Haus4, Tmem134,
Rfc1, Baz1b, Hmgn3, Cdipt, Sike1, Mmp9, Rpsa, Tmed9, Flna, Cd37, Cdh1, Nsun2, Cggbp1, Chd3, Vdac2, Skap2, Rassf5, Cib1, Atp6v0b, Nid2, Pnrc1, Pan3, Zfp36l2, Mta2, Rps8,
Nufip1, Arhgap45, Stk38, Ndufa3, Bzw2, Msrb1, Cln6, Git2, Stk10, Ube2j2, Pmpca, Il16, Blk, Arrb2, Psmd2, Chchd3, S100a4, Mki67, Ap1s2
